# MON1A

Organism: Homo sapiens
Source: Harmonizome dataset CM4AI KOLF21J CRISPRi Gene Perturbation Atlas
Set type: gene perturbation
Association: gene-gene perturbation associations by differential expression of gene A following perturbation of gene B
Measurement: gene expression by RNA-seq

MON1 secretory trafficking family member A.  (NCBI Entrez Gene Database, 84315)

Increased expression (248):
SLFN11, GLYAT, UPB1, CSTL1, PAX8, ARHGAP36, TUBB8, SLC30A2, DIRAS2, SPINT3, C12orf71, TNNI1, LSM7, RAX, SACM1L, SLC6A18, SLC6A19, AGTR1, ZBTB5, MAP3K7CL, ZNF503, SERPINA10, GNLY, CABP4, FAM221B,
BSX, ITIH3, RTP3, BOLA2, NR4A3, EMCN, NPB, HRG, DSPP, RHOH, OR6B1, C2orf78, CAPS, TRPC5OS, C3orf22, TDRD9, GPD1L, MAGED4, DLL4, LGR6, WNT8A, MISP, TREML4, VSX1, OXER1,
NRN1, OR56B2, TMPRSS4, BDKRB2, XKR3, OR52E5, CLEC6A, DYNAP, DLK1, ABHD15, VCX3A, C6, KRT86, ROPN1L, GBP1, CIMAP1A, CIMIP4, NOTCH2NLB, SMIM35, MEIOSIN, PCARE, RTL5, TBXT, EIF2S3B, GIPC3,
PLB1, TSPO2, BBS5, TNFRSF14, ERVFRD-1, PRB2, PCDHA8, CAPN11, DNAI2, FPR1, TBX20, HBA2, CATSPER4, CXCL16, GOLGA7B, BARX1, ATP2B3, CCR8, GJD4, NPFF, PIWIL1, SLC9A4, AWAT1, KCNAB1, DMBX1,
FFAR2, LANCL3, KCNK7, PSKH2, AGXT2, LYL1, HOPX, C8orf89, KLK7, CFAP47, CHRNA1, PTPN20, HUS1B, SULT2A1, GOLGA6B, KCNK4, DNAJB13, SLC4A1, OTC, SPANXC, BTNL9, LCN1, TAS2R50, GOLGA6A, TF,
TUBA4B, LYZ, CAPSL, NMBR, PHGR1, TSPAN19, ABLIM3, HIRA, PLA2G2A, GPRC6A, FKBP1C, MYADML2, SMU1, ALDH3A1, TMEM31, NOBOX, LHX2, CLEC4A, RGS8, TCAP, EDN2, TRIM7, LOXHD1, ZNF831, GNA15,
PRRX1, GALNT15, CMTM2, CMTM5, IL12A, PTGDS, PRND, CD177, ASAH2, ALLC, ACTR3C, MC5R, FOXB2, MT1A, SNTN, CCL25, MIS12, SDSL, TTC36, NUTM2D, GFI1B, NGB, MYF6, MS4A12, COL7A1,
IGSF22, SLC12A5, SIRPA, PINLYP, CCDC124, B3GALNT1, DENND3, PALM3, PSMD2, CCDC191, HAGH, UBLCP1, SHC4, GRIN3A, TRPC4, SLC4A8, SS18L2, ANXA7, HYPK, CGAS, TMEM163, RAMP3, NDE1, PPIP5K2, MRPS27,
MTX2, PWWP2B, HOOK3, LIMA1, PRDM14, CHCHD3, RPL27, GSTP1, MAD1L1, AKR7L, SMPD1, TEDC1, PSMD8, NMRK2, SPCS1, NR3C1, L3MBTL4, WIPI2, UBR2, FAM124A, GABBR2, ACOX3, SCAMP4, SPATA18, AAGAB,
SPNS1, RHOF, GTF3C5, ANXA6, PHACTR4, GFUS, FDX1, GPA33, SAYSD1, DAD1, DMC1, PARVB, PLAC9, PEX6, MTREX, RELA, EIF2B2, NFKBIB, DPEP1, CTXN1, DSG3, EPPIN, GIPR

Decreased expression (119):
OXTR NLRP9 AOC1 HTR4 OR2A7 C5orf58 S100A2 TBPL2 MYH15 CHN1 REC114 ICAM1 PDE6G ACTG2 NRROS SLC5A11 ARMC6 DGAT2L6 CHRNA10 TNFRSF6B PANO1 NKD2 RP1L1 CHTF8 LRRC43
LRRC36 MYH2 GPR183 CALR3 EPHA5 PABIR2 GAREM1 CNGB3 MYOCOS FAM131C ISL1 DOC2B EIF4E1B GLYATL1B TTC9B RASGRP3 OPTC SLA PIRT MAT1A ABCG2 KBTBD12 IRF9 WNT5A SRR
CCAR1 SRSF6 ZNF24 CYC1 ZNF821 ESD RHOT1 PTP4A2 ANKRD53 SFTPD CIT OGFR ARFIP1 CNOT10 CMTM4 CFAP52 VDAC1 KCNQ5 UBAP1L ST3GAL3 POLA2 STK32B SLC60A1 ANO9 SPEF2
TWNK IGSF21 PIANP TCTA MGST2 UBE2E1 HERC1 NCOA4 PEX11B MEIS2 CCNB1IP1 MON1A ORC1 ZMAT5 CEP44 NCBP3 SGTA ZBTB45 R3HDM2 NF1 SPMIP3 TMPRSS5 C22orf23 CDKL4 LRP6
WBP2NL HCN2 NCOA6 PANK1 TDRP RGPD2 ARRB2 ZNF696 GMNN LMBR1 RUBCN IL18 ROMO1 EPHB1 H4C11 SLC35A4 PPP1R9B CHCHD6 SSTR2
